Pink1 KO mouse GSE60413 sample 2273
Mus musculus, Enrichr library Gene Perturbations from GEO

Study: GSE60413
Set type: genes differentially expressed after knockdown, knockout, mutation or overexpression of the named gene
Resource: http://www.ncbi.nlm.nih.gov/geo/

Up-regulated or higher (300):
C230006B20, Nxph4, B230204H03Rik, Ubl7, 5430434F05Rik, Carmil2, Cabp1, AW050198, Sstr4, Slc25a23, Irx5, E130018N17Rik, Bahcc1, Atxn2l, Mpp2, Them6, Zfp385c, Tcl1b3, Maz, Actl7a, Pgap3, Sat2, Podxl2, Napepld, Fndc10,
Klk1b24, Plk5, Arhgap33, 4930563E18Rik, Pcsk4, 4833447P13Rik, Dmpk, Dbx1, Il23a, 3100003L13Rik, 4933440N22Rik, AU015696, Nr1d1, 2310047N11Rik, R3hdm4, Hs3st5, Adpgk, Nmnat2, Tmem121b, Sp2, Pnpla5, Prune1, Nlrx1, Zfp395, Parp3,
Cntnap1, Arhgef1, Kcnh5, Prkag3, Sfn, Fntb, Nlgn2, C6, Sema4g, Cry2, 9430064I24Rik, Gm17597, Camta2, Map1a, Epyc, Tbc1d10c, Gpr25, Pxylp1, Rnu7, Aldh1a2, 9030622O22Rik, 2900042A17Rik, Slc12a9, 1700063K16Rik, A430103D13Rik,
Ssh3, Slc7a5, Myh7b, Phf21b, Syt3, Zfp423, F630007L15Rik, Cd99, Prss40, 2610019N06Rik, Scgb3a2, Slc26a4, 0610033M10Rik, Epn1, Gpr137, Wdr64, Jph4, Grin2c, 1810028F09Rik, 4933436E23Rik, Tbxa2r, Gpr150, Npepl1, Rsph14, Foxc2,
Prpf40b, Uncx, Trim32, Bean1, Klk1b9, Carm1, Scaf1, 1700021P04Rik, Whamm, Cep250, Smarcc2, Gm11772, Tia1, Col6a3, 2900076A13Rik, Gp6, AI854517, Ephx3, Acsf2, Ucp1, Mt3, Fam163b, 2310050P20Rik, Trp53i11, Dusp23,
Nol6, Snhg11, Arc, Scnn1g, Syp, Pom121l12, Samd4b, A430108G06Rik, 4933405O20Rik, Ptpn21, Hnrnpl, Accs, Krtap1-5, Syde1, Rerg, Wiz, Spock2, C76411, Rap1gapos, Prss50, Leng8, Gm11691, Rbp4, 4930521O11Rik, Klc2,
Vash2, Gdpd2, Carmil3, Sncb, Astn2, Gm9799, Scly, Fam187b, Zscan2, Gm15622, Krt79, Stox1, D6Ertd47e, Vat1, Ttyh3, Mirlet7b, Susd2, Mup7, Adrb1, Prr12, Chrm3, Slc2a13, Chtf18, Polr2a, Mink1,
Hspb6, D6Ertd160e, Cnnm1, Dot1l, Src, Or52a5, C78893, Svep1, Nbl1, GM19913, Acsm1, Tbc1d22b, B530045E10Rik, Adgrb1, Phyhip, Fgg, R3hdm2, Serpina1c, Adad2, Pym1, LOC269472, Homer3, AU020745, Cd74, Chst5,
Nkx2-2, Bcl2l10, Jup, 4933440M02Rik, Bmp1, Tmbim6, Prr35, Ctdnep1, A930005G22Rik, Cirbp, 2210402A03Rik, C530044C16Rik, Pigbos1, 1810009N02Rik, Gal, BC037032, Brsk1, 2600002B07Rik, Nynrin, Chst13, Abhd14b, Vmac, 4930474N09Rik, 4930423K06Rik, Pnma3,
Ms4a10, Rasd2, 4930432F04Rik, Rph3a, Fcmr, BB045044, Wbp2, 6030439D06Rik, Fbxl16, Anpep, Mapre3, Mapk8ip1, Dtx3, Actl6b, Slc17a7, D7Ertd481e, Zfp57, Bach2, Man1b1, Gm14290, 8030425K09Rik, Gad1os, Zswim8, Blk, Brinp2,
Slc7a8, Arl8a, 5033415L01Rik, Smarcd1, Kel, Nell2, Mlxipl, Flot2, Plekho2, Gm19719, Zfp385a, Polm, Baiap3, Rgp1, Lpcat4, Sf3a2, Rnf208, D14Ertd16e, 4931432E15Rik, Tbx2, Tgfb1i1, Tecpr1, Atg9a, Padi1, Zfhx2os,
LOC434348, Dchs1, Anxa11, 4930579G24Rik, Zfp957, Cnmd, Syn1, 4933432I09Rik, Sv2a, 9930012K11Rik, Pnma1, Mirg, Frat2, Camk2n2, Tsks, C77494, LOC100503186, Gm9899, Csdc2, D130009B15Rik, Tigd3, 2900006B11Rik, Srms, Ap2a1, Tmcc2

Down-regulated or lower (299):
Tent5c Xk Gins4 9130230N09Rik 6820431F20Rik Fap Gtf2e2 5730409L17Rik Gcc2 5830400J07Rik Bdnf Ifih1 Ctla2a Lrg1 Atp10d Gabra3 Tyw3 D430018E03Rik 2210408I21Rik Ddit4 Vwf Bag2 9530085L11Rik Ppef2 Lrrtm2
Sostdc1 Rab40c Mageb16 Bcl6 Alas2 Tcfl5 Zfp874b Atp4a Nr4a3 Cabp7 Mxi1 Csrp1 C030041B07Rik Galnt12 Hsd17b12 2610005L07Rik C330006P03Rik 6030422H21Rik 6330407A03Rik Anxa4 Ccne2 LOC100505066 Gm13238 6430709C05Rik Eomes
E330020D12Rik Apold1 F3 C81615 5830443J22Rik Gm4415 Phgdh F5 Cxxc1 Ifrd1 Dnm1l 2900097C17RIK B930025B16Rik D9Ertd292e Nlrc3 Ubxn7 Folh1 Tmem126b GM20249 Rfc4 Zfp758 Pmaip1 9130009I01Rik GM19586 6330436F06RIK
9330154F10Rik G6pdx Srl Lig4 Tchh Tmt1a3 Rhebl1 Insl6 Cep83os Gm6756 Chdh Nr4a2 Tbc1d15 Slc24a1 Sycp3 Klhl28 Lbp Brwd3 2010204K13Rik Cep290 Slc18a2 Tent5a Slc3a1 D130062J21Rik Sap30
Sptssa Mtnap1 Kcne2 Neurl1b Kbtbd8 BB182297 2900022M07Rik 3110001I22RIK Nkrf Zswim6 Arl5a Alg13 Catspere2 S100a9 Zfp449 Ctdsp2 Azin1 Abhd15 Cldn2 130004C03 Slc15a5 Ch25h Tmprss11a Kctd4 Ptpn4
Cebpd Acer2 Myh7 Capsl Ccdc117 Atp11c BC068281 2810043O03Rik Tmem252 Pgap2 2810019C22Rik Cenpq Gm7536 Zscan29 Aqp1 Cxcl13 Lcn2 Wdr3 Nus1 Rasl11a D5Ertd798e Vps35 Ccnb2 Msantd1 Avil
A230071A22Rik Slc38a5 Kcnj13 Crnkl1 Bclaf3 D15Wsu126e Mitd1 H4c2 Steap1 Trim13 Ninj2 Hycc1 5730409N24Rik Pigh Hk2 Hmcn1 A730034C02 2010109K09Rik C80998 Creb5 Fastkd5 Tes3-ps 2900016J10Rik Tox3 Rnf125
Lrig2 Fam117a Sema4f Dusp1 Kbtbd3 Hbs1l Sult1a1 Serpinb1b Per2 H2ac23 Zmym1 Srsf10 Cdkn1a 4733401A01Rik Cfap69 Dcun1d4 Eno1 Rsbn1 Morn5 Pdk4 LOC100504348 Chic1 Lrrtm4 Anxa9 Kbtbd4
H2ac18 Rbm3 Inka2 Hspa1b Lnx2 Chordc1 Gm10401 Gabpa 3010001F23Rik Calml4 Rab30 C030046G05 Prickle3 Mybpc1 Hes3 Slc31a1 Arl15 Coq10b 9130022E09 Prox1 Xiap Depp1 Nfu1 4930529C04Rik Vat1l
Clic6 Ccl9 Fnip1 Ankrd45 Gm19439 P4ha1 Gab3 Pcolce2 Inmt Actn2 Slc25a41 Fosl2 Pierce1 Pprc1 Fos Dusp4 Gjb6 Npas4 5830490A04Rik Pld6 Slc4a5 Suv39h2 Hmgn5 LOC100505062 D15Ertd529e
Alpk1 Bambi Exosc6 Dnajb1 Ppp4r4 Cox7a1 Tubb2a-ps2 Folr1 Gm10699 Cggbp1 Krt18 Ccng2 Eci3 Zfp146 Prr32 Ccnb1ip1 Frmd6 BB163080 Pgap1 Ramp3 Htr2c Zbtb41 Sgk1 Mlf1 Slc16a7
Arid5b Zfp748 Hspa1a 9130002K18Rik Dlg4 Ca14 Klf2 Rcan1 Erc1 Fgf14 Ccdc77 Aldh1a7 Spry4 Gm20204 Rad51c Gmfb Gm2223 Pink1 Sycp1 Lncpint Shcbp1 Otub2 Mnd1 Txnip
